# COL1A1

Organism: Homo sapiens
Source: CM4AI KOLF21J CRISPRi Gene Perturbation Atlas, Harmonizome

Up-regulated genes (258):
ABCA13, ABCG5, ABI3BP, ACOT6, ACSL5, ADAMTS18, ADGRD1, AGAP6, AK6, AKR7L, ALOX12, AQP7, AREG, ARL14EPL, ARR3, ASB5, ASGR2, BCO1, BHLHE40, BLOC1S5, BTG3, C20orf202, C22orf42, C2CD4B, C7,
CABP4, CACNA2D1, CAGE1, CAMK2A, CAPN13, CAPN9, CBX8, CCDC154, CCL25, CCNI2, CCR4, CD163, CD8B, CEP85, CFAP206, CFAP65, CHRFAM7A, CIITA, CLCN1, CLDN34, CLEC14A, CLEC3A, CLNK, CMTM4, CNTNAP4,
CPS1, CRHBP, CRHR1, CRX, CSF1R, CSMD3, CTHRC1, CTSE, CTSO, CYLD, DEFB119, DEFB134, DERL2, DPEP1, DZIP1, EBPL, ELOA2, ENPP6, FAM9B, FATE1, FBXO28, FCRLB, FKBP1C, FOSB, FOXD1,
GAD1, GALR3, GGN, GIP, GOLGA6L7, GPR21, GPR75, GRIK5, GSKIP, GTSF1, H4C15, HIVEP2, HLX, HPGDS, HTR3E, IFIT2, IGFL4, IL9R, ILDR2, ISLR, ISM2, ITPRIP, JCAD, KCNQ3, KIAA1549L,
KIAA2013, KIT, KLHL10, KRT222, KRT86, LBHD1, LBP, LELP1, LGI1, LGI4, LILRA4, LONRF2, LOXHD1, LPO, LRG1, LRRC3, LRRC73, LY6G6D, LY86, LY96, LYNX1, MAGEC3, MAJIN, MAMDC4, MAPK11,
MC1R, MEIS1, MEIS2, MFNG, MMRN2, MOGAT3, MPP4, MT3, MTTP, MUSTN1, MYBPC3, MYH2, MYO7B, MYT1L, NAA40, NEIL3, NGFR, NLRP5, NOBOX, NOTCH4, NPR3, NR1D2, NR4A2, NT5C1A, NTSR1,
NUTM2B, OOSP1, OPN5, OR10AG1, OR2A12, OR3A1, OR52P1, OR6B1, OSGEP, OXER1, P2RX6, PACSIN1, PAN3, PAX3, PCDHA2, PCDHAC1, PCDHGA9, PDE1B, PDE4DIP, PHOSPHO1, PLA2G2A, PLAAT4, PLCB3, POLR1C, POLR3B,
PPP1R13B, PRAM1, PRPF31, PRPH, PRRC2A, PRSS22, PSD2, PTGER2, PTGER4, PTPN12, PTPN22, QRFP, R3HDML, RAD54B, RASA4, RASD2, RBMS1, RFPL3, RHCE, RIIAD1, RNF170, RSRC1, RXRG, SAMSN1, SBK3,
SERTM2, SFTPB, SH2D4A, SKOR1, SLC10A5, SLC2A2, SLC48A1, SLC6A1, SLC6A20, SMIM36, SMIM47, SMPDL3A, SPAG4, SPATA22, SPATA31G1, SPATA33, SPMAP2L, SPMIP11, SPMIP9, SREBF1, SULT1B1, TAL1, TBC1D3L, TBPL2, TBX1,
TEKT5, TGM7, TMEM106B, TMEM139, TMEM168, TMEM31, TMEM52, TMPRSS11D, TNFSF4, TPBG, TPSD1, TRIM73, TRMT10A, TSC1, TSPAN32, TUBB, UCP1, UPK3A, UROC1, USH1G, UST, VAX2, VCX, VSIG10L2, VSIR,
VXN, WHR1, ZBTB42, ZC3H12D, ZNF583, ZNF615, ZNF804B, ZPLD1
